GSE77108 5 V 1 SAHA HUMAN
Homo sapiens, Enrichr library RummaGEO DrugPerturbations 2025

Study: GSE77108
Set type: genes differentially expressed after treatment with a drug or compound
Resource: https://rummageo.com/

Up-regulated or higher (1427):
CFL2, SERINC1, UQCC6, SMAD7, JAK3, PSMC1, ZNF285, AGA, TTC23, ATP6V1D, SCGB1D1, GM2A, CEP55, LATS2, IARS1, WEE1, CDK17, CEP97, GCFC2, TLCD5, RAP1GDS1, MRPL40, MFAP2, SPATA2, MAP2K4,
YWHAB, CREBL2, NPEPPS, GNPDA2, TMEM106C, SKA2, STMP1, CIAO2A, HLA-DOB, NAAA, PIP5K1A, COMMD8, PWWP2A, SEMA4F, SUCLA2, UBA3, ZNF678, VDAC3, LRCH3, KCNN1, IPPK, SYT12, ELOVL1, KCTD5, RGPD8,
SDHAF3, PHTF1, RMND5A, PTPN21, DHX9, MTFR1L, GJD3, FASTKD5, SRGN, GOLGA8S, ELMO2, ARL6IP1, MPZ, RSRC2, ATP6V1G1, CLDND1, TOMM20, AURKA, BBS4, ADGRB3, CFH, ZNF491, CCDC117, NT5DC1, SF3B6,
ACTR10, AZIN2, SALL3, PTPN1, SMC1A, NSF, AQP7B, HMGCR, SLC45A4, C1orf21, ZBTB18, MMADHC, ZWINT, KPNB1, SNX8, ZNF469, SNRNP27, DDHD2, COL6A1, RALGPS1, TAF1B, DHDDS, RAB7A, UBE2K, DNM1L,
CD302, S100PBP, MPC2, WDCP, MSH3, PIK3R3, CDC16, RHBDD2, VANGL2, LPIN2, RGS4, RPL17-C18orf32, C19orf84, SLC35D2, MRAS, LONRF1, SLC30A4, STRBP, ZBTB4, KIF3B, ARPIN-AP3S2, TAF13, VRK3, SERINC3, MRPL44,
KCTD7, ZNF772, NUSAP1, BEX5, SNW1, PTPN9, PIGM, OCIAD1, ZDHHC23, ATXN10, GBX2, CFAP46, RELCH, CDK5R2, ERRFI1, PDE1C, CABYR, ZNF253, SERPIND1, ABI2, PRMT6, CYP21A2, STK39, PLS1, GALNS,
TMEM64, FXR2, RRM2, RAB18, ERO1A, GXYLT1, ATAD1, PHTF2, FUBP3, PPP1R2, PXDNL, MYBL1, PM20D1, PCDHGA3, CD164, DENND2C, KAT5, RPS4X, STON1, BUB1B, STXBP3, KLC1, AP3S2, YWHAZ, TTPAL,
SLC67A2, EZH1, MDH1, RETREG2, GLRX, VMA12, SPOPL, HDAC6, COL4A5, PLEKHA5, ISCA2, ZNF385A, NEK2, B4GALT4, SPIRE1, APOBR, UBR1, BPHL, HIF1AN, TCAF2, FAM217B, FUT8, RNLS, SPAG5, MTMR9,
PDCL3, CSE1L, FSTL1, VPS36, GNE, UBA1, SETD3, EPS8L2, SERPINB7, LYPLAL1, TMEM267, KCTD2, CDC23, SLC36A4, MRPL39, GLIPR1, PCDHB11, SGK1, PLEK2, POLI, ATP6V0E2, TMA16, SCLT1, OSBPL1A, TMEM156,
SERTAD2, THAP8, FBXO6, STX17, OTOGL, GSTM3, SLC35G2, MED7, H2BC5, BZW1, DRAM1, CMC2, AKIRIN1, PRDX3, COL21A1, H2BC12, NBPF26, UBE2T, IDI1, TUB, AGFG1, PBX3, HSPA14, RB1, SLC38A1,
TAF9B, ENTPD4, HMGB2, SPATA18, MRPS35, ALDH1A3, CDKN3, TMEM9B, GPRC5A, TBC1D22B, PTGDS, SNX12, MORN4, ACVR1B, VBP1, JADE1, COIL, PAPSS2, GPHN, PPP2R1B, HNRNPH2, STIL, TRPC1, CMPK1, PTTG1,
PHLPP1, PDE10A, PRDM10, FBXO22, DPH6, FPGT, UFC1, RAB9B, GTSE1, CDK5R1, COPS7A, NBPF3, MSMO1, PIK3CG, PDE12, LRP11, IRGQ, APOBEC3C, HTR1D, CAPZA1, VPS45, SYPL1, IL1R1, SEC61A2, METAP1,
RECK, CAB39L, VCAN, GFPT2, NFS1, RPF2, DCBLD2, CRYZ, CLHC1, ARHGDIG, NEURL1B, RAB6B, BEX2, PLEKHB2, KDSR, GINM1, SLC16A2, MXD1, PPA2, C12orf76, PSMD1, YRDC, WDR62, MORF4L1, AZIN1,
PLPP1, MTCH2, KATNA1, RAB11A, RNASET2, TOP1, AP3M1, SPA17, MMGT1, PPP6C, CETN3, DZIP1, GPC4, NCAPG2, C3AR1, FAM209B, ZRSR2, YBEY, SCD, HABP4, MAT2B, BBS10, YIPF1, FBXW11, SARDH,
CPEB3, SGPP1, PFN2, ATPSCKMT, MARK2, TMX2, EEF1AKMT2, POC1A, PDS5B, LANCL2, CCSAP, RBMXL1, SLIT3, MYEF2, COPG2, FBXO25, CDCA3, SLC17A5, H2AZ2, PRTFDC1, ZFP92, NIPSNAP3A, KIF4A, KPNA5, URI1,
CCDC47, KIF2C, C19orf44, CCT2, ANKRD44, EDNRA, FMC1-LUC7L2, SMYD2, FAM177A1, RFFL, DHCR7, TJP2, EGR1, PRPSAP2, CD59, CEBPD, OTUB2, KANK1, MLF1, GNB4, HMGXB4, PROC, RAB3GAP1, ASIC1, MAP3K5,
LGR4, STAU1, LMBRD1, CREM, TSTD2, PARD3, EPS8, ACTA2, DPYSL4, UBAP1, VPS50, STRN3, KIFAP3, CD9, MYOD1, MBTPS1, TXNIP, NDC80, CCT3, SC5D, METTL27, ANKRD13C, PTPN3, SNUPN, SMC4,
METTL15, SH3GL2, PEX19, MEMO1, MAP1LC3B, TATDN1, PHLPP2, NDFIP1, GID4, RFESD, C9orf72, PIMREG, HCCS, TTC12, NCAPH, DBF4, NFU1, ZNF592, CDCA8, CYP26B1, DTD2, PARVA, CCNF, ITGB3BP, RARB,
CCDC32, CDIN1, SLC9A8, CTCF, DNAJC15, BORCS5, MED31, TMEM135, SMIM7, IGFBP3, NALCN, ABHD14A, UBE2D3, PRNP, SQLE, PBK, PTGFR, CYFIP1, HRH3, DNAAF9, BDNF, TACC3, NECAP1, RAB6A, SELENOI,
LAMA5, BUB1, FOXM1, MVB12B, EBAG9, STK17B, CLPX, SEC23B, CDON, STK24, RPL7L1, PLEKHA1, DCK, DDX47, IFITM2, BBS7, TMEM41A, NEK7, ZNG1A, PAPPA, SEC14L3, TDRD3, PIGX, MGARP, RAB2B,
CASC3, CSTF3, IGF2BP2, SCAMP1, FDFT1, ARHGEF11, PARP16, NOVA1, UBXN8, OSTM1, SPATA7, SMAD9, HMGN5, C12orf75, LOC102724560, H3-3B, BTBD10, CENPM, YOD1, MED6, HPRT1, WDR44, CD3E, SLC35B4, ZNF512B,
DOCK7, HFE, RPS6KA6, TMEM62, THNSL1, GRK3, SH3KBP1, KCNAB1, MADD, COQ3, YIPF4, NDN, SERPINB1, ZNF558, GABRG3, ATP6V0D1, VTA1, KBTBD7, CNOT11, AK5, SERINC5, LRRC8E, RNF103-CHMP3, HDIP1, IMPA1,
TBC1D31, ITGA4, LPCAT3, ATPAF1, SDHB, CLCC1, BMPR1A, POLR3B, SPRYD4, LYRM2, IL1RAP, SSBP2, CHST3, TMBIM4, GOLGA1, GATA2, CD99L2, MAPK9, BNIP1, UGP2, UBE2C, SUMO1, SAYSD1, GLE1, GEN1,
RBM7, KMT5A, MAGI2, PTGS2, ENTPD6, BTBD3, FRRS1, AK9, PSMC2, NDRG3, PARPBP, VPS33A, HSD17B12, TCEANC2, FAM168A, BTBD1, PRR11, HMGN2, GPRASP1, PYGO2, ACLY, SLC26A11, ESD, TAF5, MFSD1,
ZEB2, SENP2, RNASEL, STARD4, FERMT2, SLC39A6, ABCD3, UBE4B, SMIM13, RRAS2, CBX6, RMDN1, CCDC82, IAH1, SHCBP1, CARNMT1, RNF170, WDR41, AKTIP, TLX1, CDKN1B, DUSP8, PRR5, CDKN2B, LSM11,
CERS2, TSPYL1, ADRB1, MAOA, BTG3, ZKSCAN7, MT1E, DYNC2LI1, TCP11L1, KLHL15, RUMY1, HMMR, COQ10B, ZDHHC20, H3-5, PRC1, ACBD5, NCK1, GDAP1, MTRF1L, CMTM4, DVL2, PHKA2, PRMT3, CHFR,
CITED2, RNF150, VPS54, ARMCX1, URGCP-MRPS24, ECHDC2, SLC25A13, SDHC, ART4, CASP4, RBBP9, UNC13B, C11orf87, LGALS3BP, RARRES1, SPRED2, ELL2, CIP2A, TMEM170B, RABIF, CCNB1, OMD, COMMD9, MXI1, KCTD21,
UAP1, UBXN2A, WDR82, CENPA, DAGLB, SSX2IP, IDH1, FAM117B, PIP4K2B, VPS37A, DEPDC1B, SIPA1L1, MKNK2, SFT2D1, PERP, ARPC3, ARSD, TMEM60, NME6, USP30, KDM5B, ATXN7L3B, TDRKH, ALDH9A1, THAP5,
DENND2D, SERPINA1, KLC3, HEXIM1, CYCS, ULK2, C3orf18, GPR158, PI4K2A, CDC42EP3, ALG9, SNX4, ATP6V1H, SLC35E3, IPO5, LRRC23, RBM3, CLPB, CCDC85A, DYNC2I1, VAMP2, RCHY1, SLC9A7, POLDIP3, C4orf33,
ESPL1, LRFN3, GALC, IFNAR1, PLSCR4, TDRP, OR2B6, C16orf95, CDKN2D, QTMAN, KCTD20, PPM1B, MICU3, FGF13, TMEM8B, DECR1, FAF1, CCNI, CYFIP2, PIGO, PITPNM3, IL17RA, DPH3, MAP3K13, C1GALT1C1,
KBTBD8, SLC25A15, ZNF239, BRD8, TRIM23, TSPEAR, SPATS2L, MICU1, ABHD10, OSBPL3, TM7SF3, PIGG, DHCR24, AMMECR1L, ZNF680, INPP5A, MATN3, KCTD3, RNF208, LMO7, EPS15, KCTD9, MPZL3, TMEM18, HACD3,
C5orf63, KREMEN1, PPIL1, POU4F3, HSD17B4, C1orf115, IKZF2, LIMA1, TOM1L1, RAB10, PSMA4, SHLD2, PIR, PALS1, MFN1, NLRP11, FERRY3, CYB561D1, ERMAP, YAP1, TSC22D2, LDLR, HAT1, APIP, RDH11,
SLC71A1, PRG2, AUH, STAT3, CLMP, MAD2L1, GKAP1, TBC1D20, TMEM87A, VPS52, HMGCS1, B4GALNT4, GOSR1, PANK1, FASN, TCN2, TES, LTBP1, NDEL1, STN1, RHOT1, ANKRA2, LXN, TMBIM6, UBE2G1,
SLC25A17, DCP2, SFMBT1, PIGV, SUSD2, SMARCA1, SERPINB9, COASY, H2BC11, PDPK1, PDP2, NPRL2, EPB41L3, PARP2, TPX2, NCAPD2, DCUN1D1, PABPC1L, DCAF6, SCML2, AP1S2, ITM2A, CHIC1, PCDHGA4, ADIPOR2,
CD274, AQP7, ERAP2, SLC71A2, ZBTB5, SPTBN4, NRBP1, PDE5A, DNMT3A, ERMARD, TIMM10, SDC3, SNX11, MICU2, MAPRE1, PNKD, RAMAC, SSPN, SYS1, ANKRD42, MAPDA, SMG5, SCYL3, KGD4, G3BP2,
PIK3C2G, PMS2, FAABTP, HECTD2, SUSD1, FXR1, EZR, KIF11, COXFA4, SLC35D1, THG1L, H2BC21, PCDH7, CDC25A, KAT2B, ETFDH, ZFP41, TMT1A, CDK8, PMP22, FAIM, PRDM11, ARHGEF39, TGFBR3, KANSL2,
PTPRJ, C6orf136, ELOA, ASCC1, IL18R1, SELENOT, YIPF6, AMN1, DCBLD1, PTS, ADH5, POLK, POMZP3, SH3BGRL2, ACKR4, MZT1, LOXL4, CCDC126, FYTTD1, NACC2, TYRO3, MRPL41, HERC4, SLC16A1, H4C15,
SYNGR1, PTGER4, SSB, PPP2R3C, KIF23, CES4A, PTCD3, RIC8B, C17orf75, RUMY2, HBS1L, GSTT2B, DCAF7, GNPAT, CDK20, POFUT1, ADD1, SVBP, PTGES3, DEPDC1, H3C7, ATP6V1E2, ARMC8, GLO1, IARS2,
PMM1, CEP76, GOLGA2, EMC3, SPC25, RPS6KB1, EDA2R, SNX24, DCPS, NDUFS1, TCEAL1, NRDC, SGPL1, EDRF1, BAK1, PLA2G4A, PEX2, BTF3L4, NPIPA5, TRA2A, SYAP1, UBTD2, YY1AP1, KIF18A, COMMD2,
CCT5, TOMM6, PPP2R5C, SLC41A3, EIF2S3, ATP6V0C, PCBD2, UPF3A, PHF19, MBLAC2, REPS1, CEP43, PLK1, NRAS, COL6A2, CAPN7, MYRIP, DUSP16, CLDN1, GAREM1, MPC1, PFKFB4, ALKBH4, PSMD7, KIAA1191,
STMN1, SPATS2, MOK, LDHD, ATP6V0A1, PI4K2B, CYRIB, FAM8A1, LTAP1, HDAC11, TXN2, CNTN3, ETV1, TFCP2, ETV5, SCOC, PELI1, VPS4B, TATDN3, FPGT-TNNI3K, CFAP418, SLC16A12, DAZAP2, LIG4, MKRN3,
CKS2, ACOT6, NUDCD2, ANGPT1, CCNA2, TTC33, SAP18, ETNK1, CUL3, TP53BP2, NMBR, PYROXD1, UBE2V2, ECT2, AMIGO1, EHHADH, CARMIL1, ARHGAP19, HDHD2, PNMA8A, DIP2C, ZNF254, DLGAP5, GTF3C6, BCL6,
ATP5F1C, SLC25A2, NSD2, NAP1L5, EID1, BICD2, ERI1, MYCBP, PLA2G12A, CPT2, TMEM254, AGPAT3, NR2F1, ZDHHC2, NBPF10, MCUR1, RPS14, SLC66A3, KIAA0513, DNAJC27, KIF18B, AAGAB, CIB2, COL11A2, GATA3,
ALG6, PIGP, CARD8, HADH, GK5, KLHL12, THBS2, C21orf91, PCDHB10, PSMB2, NDUFC1, TMEM38B, MINDY3, MOCS2, TRMT10A, UBR7, STAM2, VAPB, RACGAP1, SESN1, DENND6A, UMAD1, ACTL6A, TTR, MTNAP1,
LANCL1, PCDHB5, RAB14, CRKL, HIGD1A, KYAT3, SLAIN2, PLAGL1, CCNE1, PHKA1, FKBP5, ILRUN, NEK4, KATNAL1, ANTXR1, HACD1, BORCS7, SLC16A14, RNF14, FYCO1, ELOVL6, TFB1M, UBOX5, LHFPL2, TPK1,
CCNB2, FBN2, PAFAH2, PROB1, FBXO34, MAPK1, POLR2J3, DIAPH3, PPP1R15B, LRRC20, CKAP2, AKT2, AVL9, ATP7B, SPPL2A, MEST, SUGCT, EGLN1, MFF, MTMR2, CEMIP2, CRYZL1, STAMBPL1, XRCC5, NR3C1,
SPRED1, RNF214, IFIT5, NUDT9, ARHGEF10L, KLF9, ECM1, CDC25C, PPP2R5D, STX19, POGLUT3, POMP, ARHGEF25, LRRC57, KNL1, MRS2, STK38, STK40, RHOQ, ERLIN2, LNPK, CUL7, ASAH1, SLC9B1, PLIN4,
COX15, HOXA1, LIMD1, KPTN, THUMPD1, TMEM50A, KIF13B, CACYBP, RANBP9, PEX5, MICA, POLH, GATAD1, GHITM, ITGB4, AP1S3, ZNF197, GFM2, SLC25A24, ATP2A3, C1orf226, SH2D4A, SLC40A1, DYNLL1, MAST3,
BIRC2, IL33R, KIFBP, UBFD1, PLGRKT, TGFBR1, ARMH3, C17orf113, KLHL27, C6orf120, NEU3, WDSUB1, CDC37L1, BKGD, SECISBP2, HLCS, FBXO7, TM9SF2, TMEM59, CDK1, COX16, KLHDC3, VAPA, PHKB, HSD17B7,
TADA2B, C19orf12, TTC7B, FKBP4, MBTPS2, TEAD1, TVP23B, STK4, KCNS1, CLIP4, ERCC6, ST7L, VMA21, GSTA4, CKS1B, HEATR6, IFT88, WSB2, NIPA1, SLC25A40, SSTR1, ZNF595, SLC7A14, RHBDD1, SBDS,
HP1BP3, SNX6, RCOR1, PTK2B, AKAP7, RNF11, TERF2IP, NUF2, MINDY1, SLC15A4, PBX1, FUCA1, PPP3CB, C5orf15, PLA2G4B, HACD2, STK32A, KIF5B, AHRR, SREBF2, LDAH, ANKRD52, KIF3A, HMGB1, WDR48,
TDP1, SPRY2, WDR45B, SNAPC5, ST13, PCCB, NALF1, MFN2, HDDC2, STAM, FBXO10, OXR1, RAD51AP1, ACAA2, TMPRSS7, ZNF175, EMC2, TMTC1, CASTOR1, TAPT1, NDFIP2, EPB41L2, AAR2, USP40, SOAT2,
SEPTIN2, TMEM35A, HAS3, FIG4, TEAD3, TGFBI, VMP1, MELK, FBLN2, PECR, NKIRAS1, ANAPC13, MGST1, AK3, UBE3C, APH1B, FAM161A, SPRYD3, GPSM2, SLC29A3, SLC25A12, ABCA8, DUSP3, CYP51A1, PCTP,
PAFAH1B2, PCOLCE2, PRUNE1, PPME1, NEK8, FAM20B, NUDT1, TIMELESS, FAM3C, LARS2, CENPO, RSPH3, VPS26A, MAPRE3, UBE2A, BTN2A1, ANK3, TIMM17B, EIF4E, RSBN1L, FBXO3, EIF2S3B, LAMA2, PTGR3, CCBE1,
CPA4, KLF10, PRKAR1A, TROAP, LRP3, AURKB, SLX4, CDCA2, EIF4E2, ZDHHC18, RAD21, TMCO1, AFG1L, APOBEC3B, ADAM9, ATP11B, LRRC28, NSG1, ZNF622, STRADB, H2AC6, BLZF1, NEK3, CLDN12, BNIP3,
RABGEF1, MAGED4, AIDA, POLR3G, ATP5PB, NOMO1, SDCBP, AREL1, HBP1, ATL1, FAM185A, DDAH1, PPP4R2, AGO4, NAMPT, MORF4L2, DZIP3, SMOX, ZNF655, DCTN4, PRELP, SYNRG, GNAI1, INSIG1, CRY2,
GTF2A1, DOLPP1, NAGA, SLC20A2, CAMK2D, TSPAN33, KNSTRN, SACK1G, YME1L1, WBP2, AEN, CCDC68, OIP5, PNRC2, KDM5C, H2BC4, TCTN1, C2orf69, GRID1, KLHL13, NMT1, SLC35G1, HINT3, ZNF25, SNAPC3,
CKAP2L, SLC44A5

Down-regulated or lower (549):
GPR162, NPR1, TM4SF18, NOTCH4, JUP, B2M, SEMA3G, SHANK3, COL4A1, PTK7, MTUS1, PHLDA1, PLEKHO1, CS, RALB, PLAU, MTSS2, KLHL6, GPR161, GTF2H5, CTSB, STARD13, PRAG1, IL18BP, MAMDC2,
NOMO3, PLA2G4C, ARHGEF40, CDK2AP1, SOX4, GJA4, GCNT1, DLC1, SPTBN2, MED15, LAMP3, MEX3B, EMCN, ITPR1, MTSS1, TM4SF1, LAPTM4B, CDH5, CHST1, C1orf198, RASSF2, ST6GAL1, CPT1C, ATP8B2, PLCB1,
TIE1, PHGDH, APLN, COL27A1, CCM2L, SMAD1, TNFSF4, EMILIN1, SH3BP5, VWA1, USHBP1, IRF6, NRP2, DOCK6, ADGRL4, CTHRC1, UNC13D, CXCL1, COL12A1, SLCO2A1, CNRIP1, EFNB1, TTLL11, STEAP1, PRICKLE1,
RNF13, RHOJ, NDST1, MPZL2, UVRAG, MAML3, GJA5, NCOR2, KIF26A, SLC38A5, PTGS1, DAB2IP, NOTCH1, SIRPA, DKK3, SWAP70, MYLK2, NTN4, TMEM248, CNTNAP1, ATP1B3, RCC1, RNASE12, ADCY4, VWF,
SLC43A3, TPM4, TXNDC5, OAF, PTPRB, DIABLO, EEF2K, DIPK2B, CD109, IGFBP2, MYO9B, MGP, ROBO4, CCDC80, ASS1, LYPD1, PXK, PRKD2, FMNL3, HTR1B, CAMK1D, FRMD4A, VASH1, TDRD9, NMRK1,
ABCA1, MMP2, KLF8, RIMKLB, SRP14, AFAP1L1, FLII, PPARD, NOD1, HID1, TNFRSF1B, LIPG, GALNT15, EXOC6, SYNJ2, RALGDS, CX3CL1, CHST15, SRPX2, CFAP54, CALHM2, DENND11, ITGB3, ITGB5, MCUB,
PLK2, BCL2L11, TSPAN2, LAMB1, PCDHGB4, EMP1, CAV1, ZBED5, MYO5C, PNMA2, CRLS1, LSM14A, RSAD1, FLRT2, MYO1D, ROBO1, GIPC2, TRAK1, FAM110D, NID2, FAM124B, JCAD, UTY, EXT1, STEAP1B,
P2RX7, CXCL6, DAG1, PZP, PPFIBP2, COLEC12, CTSC, SHC2, ACE, CA12, YAE1, FOXF2, SCN5A, CDK5RAP1, GIMAP1-GIMAP5, CTSK, ARHGAP18, TWSG1, GNG11, SPSB1, CDH13, ERP44, VCAM1, SH2B3, GBP2,
CCNA1, ADAMTSL1, AHDC1, ADRB2, SORBS2, SLC16A4, HLA-A, TGFBR2, ARHGEF3, GIMAP6, KCNK6, FAM107B, LRP8, PAPLN, PLPP3, STC2, SPATA22, HDGFL3, TFPI2, APOL1, FAM89A, LMO2, SLC2A3, METAP2, ADAMTS18,
CSGALNACT1, ZNF792, CABLES1, WWTR1, UNC5A, PLXNA3, ADGRF5, FGF16, PRRG1, SOX13, CRTAC1, SH3BP4, COL1A2, KDELR3, CPNE5, HNRNPUL1, SPRY1, SULT1E1, ARHGAP24, PDE4B, METAP1, UAP1L1, ARHGAP9, PSIP1, CYTL1,
SLFN11, KDR, CRYBG1, FAR2, INKA2, CD93, LRIG1, PDGFB, TPST1, TANK, REM1, SEL1L3, PVR, BCL6B, APOD, TACC2, ARHGEF15, RPS4Y1, PIK3C2B, DYSF, RASSF4, MAP3K12, TACSTD2, CNEP1R1, PRELID1,
PLCD4, GYPC, CHST11, PALD1, ITPKB, ARHGAP25, TNFRSF21, EPHA4, RNASE1, LAP3, OSBPL9, VAMP8, CENPU, ARHGEF37, SPECC1, MINDY4, SLC6A6, GSDME, DUSP4, FGD5, NUDT4B, GCNT2, ANXA3, ELMO1, TACC1,
SGCE, SUSD5, SLC7A7, SNRK, LDB2, CDCA7L, PCDHGB5, FLT4, REPS2, CDA, CXCR4, FABP4, HLA-DRB3, BACE2, TRIM22, NYNRIN, NETO2, TMEM185B, ADGRA2, PGF, RIN2, PCDH1, ARRB1, PCDH12, RAMP2,
SIPA1L3, PCSK7, JAG2, GFRA1, RIPK2, MCM4, GPR176, SHROOM4, CCNJL, ANGPTL4, HAPLN3, MAB21L2, PRKCH, STARD8, JAM3, NRARP, GJA1, SCAMP5, MYLK, LAMC2, MYO1B, ZNF662, GASK1B, DPYSL3, PTPRA,
BGN, ITGBL1, AIF1L, MSN, ABCG1, NHSL1, GALNT1, USP4, CDCA7, HYOU1, DDX3Y, MOCOS, WSCD1, SORT1, DPYSL2, ADARB1, GDF6, LIMS1, TRIM47, ACVRL1, LPCAT2, TCEA1, NRROS, FAM241A, ZDHHC13,
RGL3, RNF212, ANGPTL2, SYNPO, PREX1, FERMT3, DHH, CARD11, CXCL12, CGNL1, NUDT4, DR1, RNF144B, DCAF12L1, CYYR1, GSTM1, DPF3, GIMAP4, ZNF608, AJUBA, FST, GLCE, TMCC1, GRIK5, CLMN,
NANOS3, BMX, CCL2, SELENOP, ABLIM1, CD55, PRCP, FREM3, KCTD12, CYRIA, WARS1, ANKRD55, GIMAP8, VWCE, STK38L, CLEC1A, ADGRG1, NOMO2, PRXL2A, LRRC8C, ESM1, SERPINE1, GOLGA8B, CUBN, HHIP,
MCAM, CAVIN2, ATP8A1, PDCD1LG2, MOBP, PTGIS, GDF11, PPP1R16B, EDN1, PEG10, CCDC9B, DIPK2A, WNT9A, RGS3, PLCG2, SPNS2, NOL4L, CD34, RPL9, RGCC, MAPK8, SVIL, TSPAN18, NT5E, IL33,
YPEL2, CD40, TIMP3, RCN1, ZFY, SEMA3A, MMRN2, EFEMP1, TCIM, TNR, FABP5, TNS2, MLLT6, MAMLD1, MMP17, EXTL3, GLYAT, CH25H, FGFR1, LFNG, ITGA6, SEC14L1, GPRC5B, COL13A1, IFNGR1,
CHSY1, GALNT6, BMP4, TCF7L1, CALCRL, TP53I11, P4HA3, GPR173, FHL2, MAML2, ZNF521, SH2D3C, ALDH2, EPB41L1, FAM107A, MEDAG, ARHGAP27, RAB15, HMG20A, FRMD5, SGIP1, MOV10L1, ACSS1, PODXL, NMT2,
CD44, KDM5D, GIMAP7, CERK, FBXO32, MMP14, DEPP1, CBX3, RALA, PECAM1, TLE1, C1orf54, ZIC1, HMCN2, ZIC4, DAB2, MTMR10, THBS1, HOXA9, ARL4A, TMEM47, KCNH8, OSBPL10, TMC7, SULF2,
PLAT, THSD1, NRP1, HLA-B, MALL, TNFSF10, DDIT4, C1QTNF6, KLHL36, MN1, EFNB2, GZMA, F2R, STX6, INKA1, KRT7, GSTT1, EPHB2, HRNR, TSPAN15, STK32B, ALPK3, SEMA6B, EFNA1
